VANGL2
Homo sapiens, Enrichr library LINCS L1000 CRISPR KO Consensus Sigs

Set type: genes differentially expressed after knockdown, knockout, mutation or overexpression of the named gene
Resource: https://maayanlab.cloud/sigcom-lincs/#/Download

Up-regulated or higher (246):
A2M, ABCA8, ACAT2, ACSL5, ACTB, ACTG2, ADCY3, ADH1B, ADH1C, ADI1, ADIPOQ, ADIPOR2, ADK, AK4, AKR1B10, ALDH1A3, ANO10, ANOS1, ANXA2, ANXA3, AP3B1, ASAP1, ASF1A, ASF1B, ASPH,
ASPM, ATAD2, ATP1A2, ATP5F1C, ATP5MC3, AURKB, AZIN1, BAALC, BCAR3, BCL6, BTG3, C7, CA2, CALB2, CAMK2G, CANX, CAPRIN1, CARMIL1, CAV2, CCNE2, CCNG1, CCR7, CCT5, CD34, CD53,
CD59, CDC123, CDC42EP4, CDCA4, CDO1, CEP55, CFLAR, CLCA1, CLDND1, CMTM6, CNIH3, COL4A6, COX4I1, CPS1, CTSC, CYBRD1, CYP4B1, DARS2, DDOST, DEPDC1, DES, DHRS2, DHRS3, DKK1, DLAT,
DLST, DMD, DNAJA3, EDN3, EIF4A1, ELAVL1, ERGIC2, ETV1, EXOC5, F3, FABP4, FABP5, FABP7, FBXO11, FDX1, FEZ1, FHL1, FKBP11, FOXF1, FXYD3, FXYD6, FZD6, FZD7, GAA, GAPDH,
GART, GEMIN2, GHITM, GNA13, GNAS, GOLM1, GOT1, GPC3, GPM6B, GPR171, HACD3, HELLS, HEY1, HHEX, HIGD1A, HMGN1, HOXA5, HSDL2, HSP90AA1, HSP90B1, HSPA13, HSPD1, ID1, ID3, IDI1,
IFI27, IFI44, IFI44L, IGF1, IGFBP2, IGFBP5, IMPDH2, ITIH5, ITM2C, ITSN1, JAM2, KIF14, KIF5C, KLF6, KRT13, KRT7, LPL, MAB21L2, MDH1, ME2, MECOM, MFAP4, MGP, MRPL15, MRPL39,
MRPS16, MRPS28, MSH2, MSLN, MYBPC1, MYO5C, NCAPH, NCOA4, NEK7, NFIB, NPM1, NUDT21, OAZ1, PABPC3, PBK, PBX1, PCLAF, PDE3B, PDE4B, PDIA3, PDZD2, PEG3, PLA2G2A, PLP1, PMP2,
POLE2, POT1, PPA1, PPARG, PRDX2, PRDX3, PRKCQ, PRKD3, PRMT1, PRNP, PTCH1, RAB20, RAD23B, RANBP9, RBBP4, RBM47, RBMS1, RCN2, RFC5, RGCC, RHOA, RIOX2, RNASEH2A, RPL14, RPL29,
RPL35, RPN2, RPS4Y1, RPS5, RPS9, S100P, SCD, SCML1, SCNN1A, SERF2, SERPINA3, SFRP1, SGPP1, SKA1, SNRPB, SNRPD2, SNX5, SORBS1, SPARC, SPARCL1, SRPX, SRPX2, SRSF1, SRSF5, SSR4,
SYNM, TACSTD2, TAF9B, TCTN3, TDP1, TFDP1, TFPI, TFRC, TM9SF3, TMA7, TMBIM6, TMED9, TMEM100, TMEM230, TRAM1, TSPAN6, TUBB2A, U2AF1, VCL, ZCCHC24, ZNF207

Down-regulated or lower (239):
GLS, EML3, MFAP3L, CAPN1, PHLDA2, SERPINE2, DEGS1, TSPO, HIP1, SHMT2, LCN2, PKN1, RNASE2, ITGAM, PDZK1IP1, KIAA0930, TXLNA, BCL2L1, CA12, DNM1L, NCOR2, WASF1, STC1, PHACTR1, TOB1,
FAP, TPSB2, CHI3L1, ECM1, CLGN, INTS1, ARL4A, CTSZ, LY96, NUPR1, KCNN2, HDAC9, SPATA20, RRAS2, ACAN, REX1BD, NNMT, ARPC4, MAZ, SLC44A4, TMEM158, IGFBP6, S100A9, SYNE1, PRAME,
CUTA, TPSAB1, CRIP1, AEBP1, TULP4, STC2, TNFRSF14, EGR1, NARF, TSC2, REG1A, CITED2, P3H2, DNAJB14, LGR5, SMG7, NDRG1, USP7, ZNF395, TRAPPC6A, TGFBI, CHAC1, HTRA1, TPPP3, TATDN2,
IFRD1, ADAMTS1, MVP, PTK2B, ARHGEF2, SSBP3, STK26, AHNAK2, PRKCSH, ABHD2, NOTCH3, COXFA4L2, MAFB, EMP3, VNN1, SPON2, GDF15, MINK1, TIMM22, PYCARD, FXYD2, STS, CDH11, TGFB1, ISYNA1,
THY1, PLXNB2, CYBA, MMP7, LSM5, HOXC6, SNF8, RGS16, OSBPL10, GNG11, GSE1, HOMER3, COMP, GALNT11, NFKBIE, HMOX1, DDX6, NFAT5, SLCO4C1, HSPA2, LY6E, ENC1, WDR13, BAMBI, S100A8,
GREM1, ELANE, ARMCX1, SCAND1, TAX1BP3, CRYM, ATP2A3, TOX3, CRISP3, RGS4, TNFAIP6, PLOD2, SIRPA, DPP4, E2F2, SLC7A8, TECR, CBX1, SOCS1, ADM, CTSK, QSOX1, USP48, PDGFD, LRRC15,
TXNIP, CTBP2, OPN3, CYFIP2, SLC3A1, TES, CPA3, CTSD, KCNK5, AZU1, RASGRP3, SGK1, CLCN7, BIK, MAF, GATAD2A, TNFRSF11B, BTG1, AK1, GADD45A, ANXA4, VASP, GPNMB, FAM117A, TPP1,
ZNF580, CALB1, OLFML2B, GBE1, LTBP1, SDCBP, S100A12, LDOC1, DGKZ, SLC2A6, SLC7A5, NOTCH2, SPOCK1, TPST2, HMGN3, MTCL1, IPO13, LPAR2, SNX11, RNF19B, CPSF4, WASL, NOTCH1, TFF3, ADCY1,
DEPTOR, LRP2, MICAL2, ZEB2, MAD1L1, COL10A1, DDAH1, SLC4A2, DPYSL2, DPEP1, MAP7, SLC25A14, CRYAB, ADARB1, LGALS2, THBS2, MAP1A, ATP8B1, MMP9, DNMT3A, BGN, HOXC10, ITGA5, RPRD2, LXN,
PLA1A, GTPBP1, RBCK1, ADCY9, PGLS, HSPH1, MYB, P2RX5, KLF11, MRPS2, TFF1, DLGAP4, NXN, ANKRD11
